Gene set: sulfinpyrazone-3192
Species: Homo sapiens
Database: Harmonizome dataset CMAP Signatures of Differentially Expressed Genes for Small Molecules
Set type: small molecule perturbation
Association: gene-small molecule associations by differential expression of gene following small molecule perturbation
Measurement: gene expression by microarray

Increased expression (99):
ACOT11, ADAMTS5, ADRA1A, AGER, AKAP8L, ALDOB, ALK, AOAH, ATP2A3, ATP2B3, BBS9, BCL11B, BHMT, BLTP3B, BLVRA, CA9, CBL, CCL13, CCRL2, CD1A, CD22, COX6A2, CPN2, DMPK, DOK1,
EFCAB11, ELSPBP1, ESR2, FGF1, FH, FKBP10, GLRX, GLS, GM2A, GPD1, GPNMB, GRM4, HABP4, HAND2-AS1, HDAC4, HLA-DOB, HS6ST1, IAPP, IL1B, INKA2, IRF4, KANSL1L, KIR2DL1, KMT2A, LEFTY2,
LRRC37A4P, MINK1, MLXIPL, MYH11, NBR2, ODAD2, OSGIN1, OTOR, PAX8, PIK3R5, PLAAT2, PMS2P3, POLR1F, RAB3B, RASGRP2, RERGL, RGS5, RPGRIP1L, RPH3A, RPL35A, RPS6KA2, RUNX1, RUNX1T1, SETD1A, SFTPA2,
SLC10A1, SLC12A4, SLC26A10P, SMIM14, SPTA1, SSBP1, TAOK2, TAP2, TBC1D29P, TGFBR3, THRA, TIMP3, TMEM242, TMEM63A, TNFRSF10D, TSPAN12, UBE2B, USP29, VGLL3, WAPL, WDR55, WSB1, ZNF155, ZNF419

Decreased expression (98):
- CHST7 (carbohydrate sulfotransferase 7)
- A4GALT (alpha 1,4-galactosyltransferase (P1PK blood group))
- CCP110 (centriolar coiled-coil protein 110)
- DYSF (dysferlin)
- ONECUT2 (one cut homeobox 2)
- IFT140 (intraflagellar transport 140)
- ADM (adrenomedullin)
- MACF1 (microtubule actin crosslinking factor 1)
- PACS1 (phosphofurin acidic cluster sorting protein 1)
- LINC03124 (long independently transcribed non-coding RNA 3124)
- ALS2CL (ALS2 C-terminal like)
- IL4R (interleukin 4 receptor)
- ELP6 (elongator acetyltransferase complex subunit 6)
- FBXO31 (F-box protein 31)
- SLC44A1 (solute carrier family 44 member 1)
- FAM186A (family with sequence similarity 186 member A)
- CDKN2AIP (CDKN2A interacting protein)
- CCZ1B (CCZ1B vacuolar protein trafficking and biogenesis associated)
- LLPH (LLP homolog, long-term synaptic facilitation factor)
- GEMIN8 (gem nuclear organelle associated protein 8)
- ADGRG2 (adhesion G protein-coupled receptor G2)
- PLEKHB1 (pleckstrin homology domain containing B1)
- IL17RA (interleukin 17 receptor A)
- CA11 (carbonic anhydrase 11 (inactive))
- ITGA2 (integrin subunit alpha 2)
- PHLPP1 (PH domain and leucine rich repeat protein phosphatase 1)
- MOCS3 (molybdenum cofactor synthesis 3)
- DUSP5 (dual specificity phosphatase 5)
- ASB7 (ankyrin repeat and SOCS box containing 7)
- IFT54 (intraflagellar transport 54)
- USB1 (U6 snRNA biogenesis phosphodiesterase 1)
- MTA2 (metastasis associated 1 family member 2)
- H2BC11 (H2B clustered histone 11)
- ARL15 (ARF like GTPase 15)
- LIN7A (lin-7 cell polarity scaffold A)
- PAQR6 (progestin and adipoQ receptor family member 6)
- CCDC85C (coiled-coil domain containing 85C)
- DENND2B (DENN domain containing 2B)
- MACROH2A2 (macroH2A.2 histone)
- FGL1 (fibrinogen like 1)
- ARHGDIB (Rho GDP dissociation inhibitor beta)
- FGF4 (fibroblast growth factor 4)
- RTL10 (retrotransposon Gag like 10)
- MRM1 (mitochondrial rRNA methyltransferase 1)
- H2BC4 (H2B clustered histone 4)
- KIF13A (kinesin family member 13A)
- KCNS1 (potassium voltage-gated channel modifier subfamily S member 1)
- RFTN1 (raftlin, lipid raft linker 1)
- GMPR (guanosine monophosphate reductase)
- MAPK8IP1 (mitogen-activated protein kinase 8 interacting protein 1)
- GNG7 (G protein subunit gamma 7)
- CHKB (choline kinase beta)
- CIRSR (corepressor of RBPJ and splicing regulator)
- PIM1 (Pim-1 proto-oncogene, serine/threonine kinase)
- ZNF770 (zinc finger protein 770)
- APBB3 (amyloid beta precursor protein binding family B member 3)
- MPO (myeloperoxidase)
- UBXN6 (UBX domain protein 6)
- POLH (DNA polymerase eta)
- MSI1 (musashi RNA binding protein 1)
- PLCXD1 (phosphatidylinositol specific phospholipase C X domain containing 1)
- LYZ (lysozyme)
- CRYBG3 (crystallin beta-gamma domain containing 3)
- WNT10B (Wnt family member 10B)
- FAM169A (family with sequence similarity 169 member A)
- FLJ22184
- DYRK3 (dual specificity tyrosine phosphorylation regulated kinase 3)
- LDHB (lactate dehydrogenase B)
- HIVEP3 (HIVEP zinc finger 3)
- XPNPEP3 (X-prolyl aminopeptidase 3)
- IKZF5 (IKAROS family zinc finger 5)
- MICOS10P1 (MICOS10 pseudogene 1)
- SRGN (serglycin)
- RPUSD2 (RNA pseudouridine synthase domain containing 2)
- GPX1 (glutathione peroxidase 1)
- TRPV6 (transient receptor potential cation channel subfamily V member 6)
- DNMT3A (DNA methyltransferase 3 alpha)
- PLEKHO2 (pleckstrin homology domain containing O2)
- BMERB1 (bMERB domain containing 1)
- ZNF134 (zinc finger protein 134)
- ZBTB44 (zinc finger and BTB domain containing 44)
- GRB7 (growth factor receptor bound protein 7)
- ELAVL3 (ELAV like RNA binding protein 3)
- MAN2C1 (mannosidase alpha class 2C member 1)
- LMO2 (LIM domain only 2)
- WDR19 (WD repeat domain 19)
- IRF9 (interferon regulatory factor 9)
- TRMT9B (tRNA methyltransferase 9B (putative))
- CRLF1 (cytokine receptor like factor 1)
- MTNAP1 (mitochondrial nucleoid associated protein 1)
- CRY2 (cryptochrome circadian regulator 2)
- ARRB1 (arrestin beta 1)
- ACTG2 (actin gamma 2, smooth muscle)
- GID4 (GID complex subunit 4 homolog)
- HTR1E (5-hydroxytryptamine receptor 1E)
- NUS1P3 (NUS1 pseudogene 3)
- HOXC10 (homeobox C10)
- RAD54L2 (RAD54 like 2)
